# chlorogenic acid

Organism: Homo sapiens
Source: DSigDB
Evidence: expression signature from Connectivity Map microarrays

Down in HL60 cells (1):
PPP3R1
